Set: Ferulic Acid-1500 mg/kg in CMC-Rat-Liver-1d
Species: Rattus norvegicus
Database: Enrichr library DrugMatrix
Set type: genes differentially expressed in rat or human cells and tissues after a compound
Resource: https://ntp.niehs.nih.gov/drugmatrix/

Up-regulated or higher (300):
Polg2, P4hb, Cyp3a23-3a1, Ndufa3, Rps15, Pabir1, Pgrmc1, Fkbp1a, Psmc1, Eef1b2, C1qbp, Srm, LOC685548, Slc38a3, Selenbp1, Tat, Higd2a, Ephx1, Rpl10, Lars1, Alad, Psme2, Suclg1, Rps17, Stmp1,
Hibadh, Fam111a, Wbp1l, Rps19, Kmt2b, Slc25a10, Calm2, Nr0b2, Crym, Srsf5, Dnajc3, Pah, Pigr, Ldha, Gc, Ppcs, Ibsp, Xylb, Aox1, Snx5, Psmb7, Enpp2, Tmem205, Cdv3l1, Ak3,
Macrod1, Guk1, Cyp51, Tmed2, RGD1561181, Insig2, Cpped1, Rpl10a, Pon1, C4bpb, Ctsc, Snx3, Serp1, Cth, Hao2, RGD1565157, Eef1g, Timm13, Fam120a, LOC120102456, Acaa1b, Acox1, Cpt2, Pgk1, Sephs1,
Ak2, Emc3, Cpn1, Abtb1, Msmo1, Rnf130, Nop53, Gamt, Rcl1, Dhtkd1, Pkdcc, Shmt2, Klf15, Dctpp1, Irak1, Araf, Plpp3, Ahcy, Eef2, Smad5, Psmb3, Pkp2, Uso1, Orm1, Fth1,
Akr1a1, Tln1, Lrpprc, Klkb1, Ybx1, Nedd4, Rpsa, Ppa1, Cbs, Manf, Rad23b, Ehhadh, Npm1, Hrg, Dek, Arap1, Sec23b, Acsm2, Tpt1, Cfap20, Pnp, Cycs, Swi5, Slc27a2, Glyatl2,
Hpn, Mif, Sdcbp, Gars1, Hadhb, Ndufaf8, Dstn, Gne, Cpt1a, Adi1, Taldo1, Eci3, Mrpl27, Reep6, Ugdh, Fads1, Akr1d1, Apoa1, Gstp1, Rps11, Pnpla2, Bcap31, Rrbp1, Stradb, Ptgr1,
Pcsk6, Iars1, Nqo1, Abcc6, Hmgcs1, Stmn1, Hacl1, Mlycd, Cuta, Tbce, Tmem97, Tmem14c, Sqor, Cyb5a, Yars1, Atp5mc1, Ftcd, Pdia3, Fmo3, Rack1, Acsl1, Gfm1, Nudt4, Bri3, Baat,
Slc22a18, Slc38a2, Rpl29, Slc2a2, Mfsd2a, Fmo5, Rpl39, Cd63, Fh, Rpl32, Hnrnpa1, Cldn3, Sdhd, Apoe, Micos10, Cfl1, Mrfap1, Il6r, Rps10, Gsta2, Napa, Dcxr, Dazap1, Rps3a, Sod1,
Cavin3, Spcs3, Cp, Psat1, Fbxo9, F5, Dus1l, Spc24, Mgat2, Akr7a3, Glod5, Atp5po, Rps6, Atp5pb, Echs1, Bach1, Chchd3, Gsr, Hspa5, Wbp2, Tmed9, Zfp354a, Ran, Gstt3, Slc22a1,
Pold4, Dmgdh, Atp5mf, Rps8, Furin, Hmgcr, Col4a1, Acads, Ugp2, Urah, Hsd17b2, Nlgn2, RGD1564906, Hspe1, Aifm1, Uqcrh, Herpud1, Cox5a, Cyp2e1, Col18a1, Rbbp7, Pgam1, Btf3, Atp5mc3, Eif3g,
Slpi, Haao, Stap2, Nme2, Galnt11, Copa, UGT1A6, Prdx1, Rps5, Gbe1, Mpst, Fbp1, Gstm1, Gsta3, Haus4, Myh9, Nupr1, Retsat, Slc25a3, Nedd4l, Decr1, Sephs2, Adh4, Nit1, Kdelr1, Pts,
Pbld1, Hsd17b12, G6pc1, Tpcn1, Nme1, Nsdhl, Retreg1, Adh1c, Slc25a33, Rbis, Tst, Ndufb10, Alb, Adh7, Ces1e, Acaa2, Acly, Slc37a4, Acy1, Hprt1, Cyp4f6, Nr1h3, Txn1, Pon2

Down-regulated or lower (300):
Aldh3a2, Spp2, Tmem176a, LOC100125365, Pitpnb, Osgin1, Ssna1, Cyp2a2, Fads2, Txnip, Rbbp6, Pgap6, Maob, Ndufa5, Pkig, Urod, Wfdc2, Apoc1, Cdc50a, Vegfa, Sult1a1, Cd74, Itm2c, Proc, Fndc3a,
Coq10a, Rrp7a, Luc7l2, Bkgd, Smim7, Agxt2, Serpina3c, Mrpl41, Mrps5, Cxcl9, Tm9sf2, Mrpl16, Rab29, Lrp1, Ndufb8, Nr1h4, Rdh11, Clpx, Tgoln2, Iah1, Etf1, Zfp36l1, Cd302, SULT1C1, Sdc2,
Pttg1ip, Acsl4, Hhex, Serpina11, Tbca, Yipf1, Pxmp2, Scn4a, Ttc13, Rab38, Gnpnat1, Phb2, Khk, Bsg, Apcs, Mrpl9, Mrps7, Nek7, Selenof, Marchf6, Pmvk, Sult1e1, Aldh6a1, Rnf10, Ube2b,
Mrpl28, Csrp1, Fabp1, Dnase1l3, Grpel1, Pecr, Fabp7, Rpl12, Mpc1, Psmb4, Tmem256, Akr1c14, Ugt2b15, Sub1, C9, Mtarc2, Otc, Plbd2, Ndufa10l1, Ssx2ip, C3, Dusp7, Itih4, F10, Mal2,
Rpl6, Serbp1, Gdi2, Kctd6, Cfi, Rarres2, Tmed7, Acp2, Uba2, Plcg1, Cnppd1, Gnmt, Ccdc126, Rcbtb2, Zfand6, Serpina10, Acadvl, Grhpr, Rab11a, Acox2, Cpb2, Psmd2, Washc3, Tsku, Crem,
Hadh, Ethe1, C18h18orf32, Carhsp1, Lias, Mpnd, Stac3, Psmc2, Fgf9, Kynu, Serpina3n, Glul, Adprs, Slc40a1, Azgp1, Psma6, Apoa5, Cyp3a18, Ttc1, Bckdhb, Dusp2, Ndufb11, Serpind1, Nit2, Sdf4,
Adtrp, Cyp1a2, Atp6v0b, Psma5, Oaf, Serpina3m, Dgat2, Slc25a25, Use1, Htra1, Cops9, Gchfr, Thap3, Mbl1, Atp5f1d, Nrep, Akap4, Ddc, Srd5a1, St3gal6, Cdh1, Cela1, Timm8a1, Popdc2, Usp18,
Pemt, Cdc42, Tubb4b, Ammecr1l, Notch2, Id2, LOC120101643, Gucy1b2, Cyp2c22, Abcb11, Btbd1, Dram2, Cul3, Eif5, Serf2, Echdc2, Itih3, Cxxc5, Nfib, Fetub, Nfe2l2, Adamts1, Reln, Slco2b1, Serping1,
Sar1b, Slc34a2, Mat1a, Slc19a2, Tagln2, Erlin1, Mxd4, Nptxr, Alas2, Hp, Adora3, C1qa, C1qc, Dab2ip, Lamtor2, Ei24, Prdx4, Emc10, Nipsnap3a, Clec4f, Timm10, Rnase4, Rnf128, Clk4, Mrps33,
RT1-Da, Lamp2, Ldhal1, Sdhb, Avpr1a, Isca2, Ctla2a, Ppp1r3c, Hsd17b6, Comt, Vtn, Naxd, Prodh1, Rbp1, Rpp14, Pklr, Cyp2c6, Trim27, Smpd1, Pnrc1, Selenop, C4bpa, Cdo1, Smagp, Psma4,
Rpl23, Asgr1, Hmga2, Ankrd13c, C2, Amacr, Diaph1, Havcr1, Upb1, Rfc1, C13h1orf115, Sparc, Cyp2c11, Fbxo7, Prodh2, R3hdm2, Slc10a1, Msrb1, Slc25a30, Plg, Lrp11, Inmt, Ubl3, Ccdc47, HSD3B,
Lhpp, Lipc, Dpys, Ctsf, Tspan12, Hspa8, Mgst1, Atp5f1a, Pdia4, Dynll1, Ca3, Manba, Park7, Ccl6, Cpeb4, Tmbim6, Eln, Fcna, Usp3, Scp2, Tyrobp, Lcat, Map2k5, RGD1309362, Cxcl12
